Organism: Homo sapiens
Source: Enrichr library LINCS L1000 Chem Pert
Set type: genes differentially expressed after treatment with a drug or compound
Resource: https://clue.io/

Up-regulated or higher (23):
AKAP8L, ALDOB, BSPRY, CAPRIN1, CDKN2A, COL11A2, DICER1, DSG2, DTL, EDA, EML3, GNA11, GOLGB1, HSP90B1, HSPH1, KLHL21, MELK, MYLK, NEU2, NREP, PTK2B, SYNGR3, ZNF586

Down-regulated or lower (8):
- ADM (adrenomedullin)
- ARHGAP33 (Rho GTPase activating protein 33)
- BAIAP2 (BAR/IMD domain containing adaptor protein 2)
- FEZ2 (fasciculation and elongation protein zeta 2)
- HBB (hemoglobin subunit beta)
- ICOS (inducible T cell costimulator)
- KIF22 (kinesin family member 22)
- SATB1 (SATB homeobox 1)

Gene list: CPC008 VCAP 6H-ncgc00242335-01-10.0
